# CPC006 HA1E 24H-t5345967-160.0

Organism: Homo sapiens
Source: Enrichr library LINCS L1000 Chem Pert
Set type: genes differentially expressed after treatment with a drug or compound
Resource: https://clue.io/

Up-regulated or higher (77):
- BMAL1 (basic helix-loop-helix ARNT like 1)
- HDAC6 (histone deacetylase 6)
- ATP6V0C (ATPase H+ transporting V0 subunit c)
- ATXN2L (ataxin 2 like)
- CA4 (carbonic anhydrase 4)
- ITGA2B (integrin subunit alpha 2b)
- NREP (neuronal regeneration related protein)
- AKR1A1 (aldo-keto reductase family 1 member A1)
- LINC01565 (long independently transcribed non-coding RNA 1565)
- AHNAK (AHNAK nucleoprotein)
- EPHA3 (EPH receptor A3)
- ADAM23 (ADAM metallopeptidase domain 23)
- ZNF783 (zinc finger protein 783)
- PLS1 (plastin 1)
- SLC14A2 (solute carrier family 14 member 2)
- TRAPPC10 (trafficking protein particle complex subunit 10)
- EIF2B3 (eukaryotic translation initiation factor 2B subunit gamma)
- CHMP6 (charged multivesicular body protein 6)
- HLA-DMA (major histocompatibility complex, class II, DM alpha)
- ZNHIT2 (zinc finger HIT-type containing 2)
- FAM149B1 (family with sequence similarity 149 member B1)
- BCL2L10 (BCL2 like 10)
- RUVBL1 (RuvB like AAA ATPase 1)
- DPYSL3 (dihydropyrimidinase like 3)
- ZNF79 (zinc finger protein 79)
- BHLHE40 (basic helix-loop-helix family member e40)
- FKBP1A (FKBP prolyl isomerase 1A)
- TBC1D1 (TBC1 domain family member 1)
- PTK2B (protein tyrosine kinase 2 beta)
- PPAN (peter pan homolog)
- BSPRY (B-box and SPRY domain containing)
- KCNJ3 (potassium inwardly rectifying channel subfamily J member 3)
- PLSCR2 (phospholipid scramblase 2)
- CROCCP3 (CROCC pseudogene 3)
- CLN8 (CLN8 transmembrane ER and ERGIC protein)
- ZNHIT3 (zinc finger HIT-type containing 3)
- EPHA7 (EPH receptor A7)
- ZNHIT6 (zinc finger HIT-type containing 6)
- BFAR (bifunctional apoptosis regulator)
- CCDC144A (coiled-coil domain containing 144A)
- SLC29A1 (solute carrier family 29 member 1 (Augustine blood group))
- PRPF18 (pre-mRNA processing factor 18)
- ARHGAP19 (Rho GTPase activating protein 19)
- IGHM (immunoglobulin heavy constant mu)
- HCN2 (hyperpolarization activated cyclic nucleotide gated potassium and sodium channel 2)
- DTNB (dystrobrevin beta)
- ANK1 (ankyrin 1)
- ACTL7A (actin like 7A)
- ABHD2 (abhydrolase domain containing 2, acylglycerol lipase)
- MELK (maternal embryonic leucine zipper kinase)
- RNF34 (ring finger protein 34)
- AMACR (alpha-methylacyl-CoA racemase)
- INVS (inversin)
- CCDC15 (coiled-coil domain containing 15)
- NR0B2 (nuclear receptor subfamily 0 group B member 2)
- TAPBPL (TAP binding protein like)
- BIRC5 (baculoviral IAP repeat containing 5)
- CIB2 (calcium and integrin binding family member 2)
- IMPG1 (interphotoreceptor matrix proteoglycan 1)
- NR0B1 (nuclear receptor subfamily 0 group B member 1)
- ZYX (zyxin)
- ARHGAP22 (Rho GTPase activating protein 22)
- KNL1 (kinetochore scaffold 1)
- ZNF787 (zinc finger protein 787)
- ALG12 (ALG12 alpha-1,6-mannosyltransferase)
- SEC22B (SEC22 homolog B, vesicle trafficking protein)
- NALF1 (NALCN channel auxiliary factor 1)
- ZSCAN12 (zinc finger and SCAN domain containing 12)
- ALPG (alkaline phosphatase, germ cell)
- KAZALD1 (Kazal type serine peptidase inhibitor domain 1)
- AKIRIN2-AS1
- ABCC5 (ATP binding cassette subfamily C member 5)
- ZZEF1 (zinc finger ZZ-type and EF-hand domain containing 1)
- FAM153A (family with sequence similarity 153 member A)
- SMC1A (structural maintenance of chromosomes 1A)
- HSPH1 (heat shock protein family H (Hsp110) member 1)
- CTF1 (cardiotrophin 1)

Down-regulated or lower (84):
AAK1, ACKR4, ACSL1, AGPAT5, AKR1C3, AKT1, ARID5B, ASAH1, ATP6V0E1, ATP8A1, B9D2, BAHD1, BAP1, BCLAF1, C11orf71, C14orf93, CARD8, CCDC59, CCL18, CCNC, CDKL3, CDKN2D, CELF2, CHML, CHRD,
CHRNA4, COCH, COPZ2, COQ8A, COX7A2, COX7C, CPA2, CRB1, CRYGA, CRYGB, CTNND1, CTRL, CUL5, CXXC1, DCAF11, DPYD, DUSP26, ELOC, FNDC4, FSTL3, GAD2, GMNN, GRM1, HTT, ID4,
IDH3B, IKZF4, IL22RA1, JMJD7, JUN, KIAA0485, KRT14, KRT31, LBR, LYRM1, MAPKAPK2, MCUR1, MIR9-1HG, NAV2, NPY, NRP1, PPFIBP2, PPIA, PRCP, PSMG1, PTPN21, RADX, RAP1GAP, RECK, RGS2,
SHB, SNHG20, SPAG7, TAFAZZIN, TCERG1, TIPARP, TMED10, TSKU, XBP1
